Androstenedione
Homo sapiens, Enrichr library LINCS L1000 Chem Pert Consensus Sigs

Set type: genes differentially expressed after treatment with a drug or compound
Resource: https://maayanlab.cloud/sigcom-lincs/#/Download

Up-regulated or higher (247):
LIPG, GMFG, GTF3A, RNASE1, MAT2A, SASH3, LXN, TBX2, RAP2C, SLC1A3, PLAAT3, KCTD12, PCTP, SERPINB5, BBOX1, LRIG1, IGFBP5, ATF5, SLC19A2, ACSL3, CYP51A1, MID1, HHEX, CANT1, CEACAM5,
ELF5, GEM, SLBP, SAMD4A, BFAR, HNMT, PLPPR1, CNOT4, PMP22, DEGS1, LHFPL6, MGAT2, IFI27, RPL36AL, MS4A6A, PCP4, ZMYM2, APOD, GC, TMX4, PUF60, SLC27A2, GYG1, TPPP3, AQP3,
MCAM, RPS6KA1, PLEKHF2, SEC23A, CCNE2, FAM3C, CHD7, LAPTM4B, MAGEA3, PTS, MSLN, KLK10, FERMT2, ARL6IP5, ACTA2, KLK6, SLC5A6, KRT23, SC5D, CEACAM1, TYMS, CSGALNACT1, CALD1, HSPA8, HMGCS1,
ACOX2, NKX3-1, GABRP, MAGEA12, KLK11, CLDND1, RARRES1, IKBKE, IDI1, PEX11A, MRPL57, ENTPD1, TMEM87A, TIMP4, SLC2A5, MPO, PDLIM3, DIO1, MXRA5, MGP, RBBP7, BHMT2, VBP1, DKK1, CRK,
SCD, BAZ1A, NSDHL, MED13, MELK, MICU2, SFRP1, CP, FABP7, TBL1X, POMP, CHST11, LMO4, CTSW, ACTG2, PUDP, PRKCH, IGF2BP3, TNFSF10, CD58, MAMLD1, JMJD6, LTF, RAB33A, SQLE,
GALNT3, STC1, HILPDA, EDEM1, WT1, SPTSSA, YTHDF1, TOR1AIP1, MAGEA6, UBL3, TIMM8B, ALDH1A3, DENND1B, SLC35F2, LPL, TRIM32, MUC16, HACD1, DPYSL3, TM4SF4, MSMB, CD99, C1S, ASB9, DNM1L,
STK26, ACTN1, SCML1, SLC25A13, TOP2A, TPM4, TRIM14, BCHE, SCGB2A2, CSRP2, POSTN, SAR1B, TIMM9, DAAM1, RNF128, ALG5, GPR19, RNF139, ARMCX6, MAGEA1, CENPU, CNN1, ROPN1B, SLC24A3, TGFB1I1,
SINHCAF, PSCA, RBPMS, PLAT, ELK3, SMC1A, ARHGAP5, IPO13, SERPINA3, MSMO1, GATM, ITGB1BP1, GSTA1, CD200, EFHD1, PHLDA2, IFI44L, TMX1, LAIR2, SUV39H1, SKP2, TTR, SNRPG, ASCL1, NACC2,
HBD, CSRP1, PGRMC2, KRT81, MRPS16, MRPL33, PTRH2, NR2F2, EPHA3, BCAP29, SYNM, EAPP, TDG, ARHGDIB, C3, HOXC6, NES, PLCB1, PCNA, PIR, PDGFC, CYP1B1, IGFBP2, GLIPR1, CDH3,
EFEMP1, CITED1, PLN, GNAS, VTCN1, RNF6, F2R, QRSL1, TRIM29, PDE4B, DIPK1A, PALLD, SORBS1, LAMC1, RRM2, LRIF1, ABAT, TEX2, ADAMTS5, SORBS2, DOK5, COX7B

Down-regulated or lower (237):
ABCC1, ACADVL, ACKR3, ADAT1, ADGRG6, ADRB2, AHNAK, AKR1C3, ALCAM, ALDH2, ANXA4, ARHGAP32, ASNS, ATF3, ATP1A1, ATP2B1, ATP8A1, ATP9A, BCAT2, BCL11B, BCL2A1, BEX1, BEX3, BMP2, BRD4,
BSG, CA2, CA4, CACNA2D2, CASP1, CASP2, CAV1, CAVIN2, CCL20, CD177, CDC25B, CDC42BPB, CDK11A, CFDP1, CFTR, CHAC1, CHEK1, CHI3L1, CITED2, COL2A1, COLEC12, COQ8A, CST3, CTH, CTSA,
CXCL14, CXCL5, CYBA, DAPK1, DAZAP1, DDIT4, DDR2, DHRS2, DLK1, DMBT1, DSP, DUSP1, DYNC1H1, DYNC1LI2, EGFL6, EGR1, EHMT2, EIF5A, ELN, ELP1, EMX2, ENPP1, EPB41L4B, EPCAM, ERAP1,
ETS1, ETS2, F2RL1, FAM171A1, FAT4, FBLN1, FBN2, FBXO2, FBXW12, FGFR1, FGFR3, FLRT3, FMO2, FOS, FOSB, FOXN3, FTH1, GAA, GADD45B, GATA3, GCC2, GMDS, GPA33, GPC3, GPX4,
GRK5, HEY1, HIVEP1, HLA-DQA1, HMOX1, HPRT1, HSD17B2, ID1, IFI30, IFRD2, IGFBP6, IL27RA, IL7R, IMPA2, IRS1, ITPR3, KCNJ2, KCNK12, KIAA0513, KIAA0930, KLF4, KLF5, KRAS, LAMP3, LTA4H,
LYZ, MAPK13, MDFIC, MECOM, MET, MFAP2, MFAP4, MKRN1, MMP3, MOXD1, MT1E, MT1M, MYH10, NBL1, NBPF10, NEDD4L, NFAT5, NR3C2, NRGN, NUP85, NUTF2, OGT, OLFM1, OPHN1, OXA1L,
P3H2, PEG3, PELI1, PFKL, PI3, PIM1, PIP5K1B, PKD1, PLA2G2A, PLD3, PLEKHA5, PLEKHM1, PLLP, PNRC1, POLR2E, POU5F1B, PPM1B, PRDX6, PRKCQ, PRKCZ, PRR11, PRR7, PRSS3, PSAT1, PTCH1,
PTK7, PTPRD, PWWP3A, R3HDM4, RAB11FIP1, RAB40B, RABGAP1L, RAP1GAP, RARRES2, RASGRP1, RBP1, RBP4, RELB, RGS10, RND3, RPS6KA2, SCG5, SEMA3C, SEMA6A, SEZ6L2, SFTPD, SGK1, SHC1, SLC39A8, SLIT2,
SLPI, SOD2, SPG7, SPINT2, STAP2, STEAP1, STMN2, SUPV3L1, SV2B, TBX3, TCEA2, TGFB1, THBD, TLR2, TNFAIP6, TNNC1, TNNT1, TPBG, TSPAN8, TSPO, TSPYL5, TUBB2B, TWIST1, TXNIP, UBE2E3,
UCHL1, USP7, VIPR1, WDTC1, WFDC2, WIF1, WNT5A, WRN, ZNF160, ZNF586, ZNF587, ZSCAN18
